# BRD-A87137733_GSK-690693_HS578T_3_h_0.04_um

Organism: Homo sapiens
Source: Harmonizome dataset LINCS L1000 CMAP Signatures of Differentially Expressed Genes for Small Molecules
Set type: small molecule perturbation
Association: gene-small molecule associations by differential expression of gene following small molecule perturbation
Measurement: gene expression by L1000 assay

Increased expression (54):
1060P11.3, ABCC5, ACSL5, ADGRG1, AKR1C3, AMDHD2, ANK3, ATP1B3, ATP8A1, BIRC2, BLNK, CCP110, CDH1, CDKN1B, CRIP1, CXADR, CYP1B1, CYP4B1, ERBB4, FABP5, FGFR2, FHL1, GUSBP11, GUSBP3, ID3,
IKZF1, IL1R1, IRAG2, JAM3, JCHAIN, KIAA0485, KRT5, LDLRAD4, MAOB, MAP2K6, MFAP5, N4BP2L2, NINJ2, PDGFRA, PLPP3, PNKP, PYCARD, SDC1, SERPINF1, SLC5A6, SOX4, SPOCK1, TMT1A, USP7, ZNF264,
ZNF331, ZNF451, ZNF551, ZNF586

Decreased expression (52):
PGK1 CCND1 PTHLH KRT18 PTGER4 IFRD2 SCG5 CYP3A5 CDV3 PHLDA2 SLC16A3 CCND2 CITED2 PIK3CD APOE TLR4 MAFF AZGP1 GSTM3 MCL1 DNAJC12 S100P GBP1 FOSL1 HBEGF
MEIS2 CPD SDC4 DDX3X NRN1 AREG PLAUR ELANE PLOD2 EREG EPHA2 LIMA1 SERPINB2 ETV1 TCN1 TARP NIBAN1 PHLDA1 ANXA3 DDX21 PPIF HMGA2 JUN F3 LRIG1
CXCL8 PFKP
